Gene list: LJP006 HS578T 3H-PD-0325901-10
Species: Homo sapiens
Database: Enrichr library LINCS L1000 Chem Pert
Set type: genes differentially expressed after treatment with a drug or compound
Resource: https://clue.io/

Up-regulated or higher (49):
ADH1B AKR1C3 AQP1 ARMCX3 BAMBI BEX3 C14orf132 CADM1 CDC25B CITED2 COL11A1 COL4A5 CRYAB CXCL12 CYP1B1 DAPK1 DCN DNAJB2 EML3 FNBP1 FZD7 GADD45B GAS1 GATM GOLGA8B
HCAR3 HOXC6 HSPA2 ID2 LUM MAN1A1 MEIS2 MFAP5 MN1 NNMT PEX11A PIK3C2B PLEK PPP1R3C PSMD10 S100A8 S100A9 SEMA3C SLPI SPINK1 SPON1 SRGN TMEM164 VTCN1

Down-regulated or lower (59):
ACSL5, ADAM28, ADORA2B, ALDH3A1, ANO1, ARL4C, CCND1, CDH2, CRIP1, DDX3Y, DUSP14, DUSP6, EFNB2, EGFR, EIF1AY, EPHA2, EREG, ETS2, ETV1, F2RL1, FABP5, FOSB, FOSL1, GPX2, HMGA2,
HS3ST1, IER3, IFRD2, IPO7, JUN, KLF4, LGALS3BP, LOC100505650, LYPLA1, MUC5AC, MYC, NFE2L3, PHLDA1, PHLDA2, PMEPA1, PTK2, PTPRN2, RNF128, SATB2, SERPINF1, SLC47A1, SMYD2, SNX10, SOX9, SPRY2,
STK17A, STK39, STX1A, TCF4, TFF1, TLR4, TM4SF1, TNFRSF10B, UGCG
